Organism: Homo sapiens
Source: Harmonizome dataset Tahoe Therapeutics Tahoe 100M Perturbation Atlas
Set type: drug perturbation
Association: gene-drug perturbation associations by differential expression of gene following drug perturbation
Measurement: gene expression by RNA-seq

Increased expression (100):
PTMA MYH9 EEF2 GAPDH PKM BHLHE40 WAC NUP58 CEP250 SET SPAG9 ZNF292 HNRNPA1 NAMPT HNRNPU MSN PABPC1 MACF1 RPL23 HOOK2 FLNA HILPDA TPX2 NUMA1 SMAD3
RAD23B GOLGA4 HNRNPH1 PPP6R3 NAP1L1 TNIP1 ANKRD11 CALR ITCH FMNL2 HNRNPA2B1 TRIO NDRG1 PDPK1 APP NCAPD2 PRRC2C RPL32 ATP13A3 BAZ2A CSNK1A1 NAV2 EIF1 SREK1 XRN2
YWHAE NONO ARRDC3 COLEC11 PYGL PALM2AKAP2 HIVEP2 MPRIP HSP90AB1 KMT2D NBAS SLC2A3 ELP2 RACK1 PJA2 B2M EIF4A1 MGAT5 NKTR TNPO1 MKI67 ESYT2 ANXA2 FUS GIGYF2
MAP2K1 FXR1 PEAK1 TFG ENO1 RPS3 TM9SF2 RPS17 SHB TPM3 MARCHF6 EPB41L2 DDX46 TTK PNN LUC7L2 MATR3 ABL1 ANXA5 MYLIP FUBP1 GGNBP2 SPAG5 PIK3C3 HSPA8

Decreased expression (100):
TPT1, PNRC1, HMGA2, PLOD2, RIGI, CD55, REV3L, USP34, ZBTB20, PHLDB2, PRH1, SMC4, EFNA5, ATM, VCL, ZC3H12C, MBD5, SCAPER, OASL, ZC3HAV1, GCC2, CRIM1, CDK13, IER3, PCNX4,
ETF1, JMJD1C, BTG1, CD44, AHNAK, BASP1, ZSWIM6, FBXL2, IFIT3, SEMA3A, BPTF, ATG12, BIRC2, BDP1, HSP90B1, ARHGEF28, STXBP5, GPATCH2L, FER, ITGA2, SVIL, AP3B1, SEMA3C, MAP3K5, TMTC2,
IGF2BP3, PMEPA1, HNRNPC, SUPT3H, SERPINE2, INTS6, PCED1B, MARCKS, BBX, PTPRK, DENND5B, HLA-C, ERC2, IRF2BP2, SLC38A2, GNAQ, RTN4, LRP6, SETX, PARP4, NLK, FTH1, MARCHF4, NALCN, LDHA,
TES, ZBTB38, MYO9A, ARF4, MTREX, EPC2, MAN2A1, IQCJ-SCHIP1, PGGT1B, NCEH1, ZNF721, IMMP2L, BRIP1, STARD4, TUT7, DDX5, BZW1, TIMP1, PHF14, TOP6BL, DDX10, TOM1L2, HDLBP, ASH1L, COMMD10

Gene list: Ferulic acid_SW 1271
Ferulic acid perturbation in SW 1271 cell line (Tahoe Therapeutics)
